Organism: Homo sapiens
Source: Harmonizome dataset Tahoe Therapeutics Tahoe 100M Perturbation Atlas
Set type: drug perturbation
Association: gene-drug perturbation associations by differential expression of gene following drug perturbation
Measurement: gene expression by RNA-seq

Increased expression (100):
AKAP12 FBN1 FTH1 ERRFI1 SOD2 FNDC3B PRELID2 NAV2 FKBP5 MT1X SBF2 HIPK2 SAA2 ZNF292 TNIP1 SEMA3C SSBP2 SPTBN1 NEBL EGLN1 NFE2L1 GPC6 CD109 DNER ABLIM3
FAM13A C1D ZMYND8 GLIS3 ABTB2 MYOF LDHA COL5A2 NAMPT HELZ COL4A2 AKT3 STXBP5 ADAM9 ARRDC3 XPO1 FNIP1 UBE2E2 CYLD OPTN ESYT2 TNKS YEATS2 TRPM7 ANKRD36
MMAB PFKP SERPINE1 NRP1 MYH9 PACSIN2 MMP12 HMGB2 MEF2A WTAP HPS3 NFKBIZ DPYSL3 LUC7L3 TFPI CFLAR JCAD CLU KLF7 ADAM17 YWHAQ TRIM22 MICAL2 ZFP36L1 TNRC6A
PCGF5 ATP13A3 CD46 LDLRAD3 OGA C1orf21 UBE2E1 SDK1 PPP1CB TRAM2 ZEB2 UGCG NOS1AP TUT7 TMTC1 JAK1 UGP2 DDR2 CDC42BPA TBC1D5 C1GALT1 EIF4H DAB2 HIVEP2 GLS2

Decreased expression (100):
VIM SPARC GAPDH TMSB10 IGFBP3 S100A10 ADAMTS6 HSPA5 PODXL PTMA CDH13 PLAT NDRG1 CSTB HLA-B SLC39A11 S100A6 LMNA TPT1 KCNQ5 DIRAS3 CAVIN1 RABGEF1 CACNA2D3 HSP90B1
B2M PRSS23 DCBLD2 CCND1 RPL35A ACTG1 SUCNR1 ABL2 SLC38A1 TPM4 NAV1 CALR ASPH FTL CD44 ABI3BP RPS24 DLG1 IFITM3 RPLP2 RPL37A TM4SF1 S100A11 CALM1 ISG15
RIGI RPS8 IFI6 CALM2 HLA-C EGFR PBX3 SIPA1L3 RPL28 SEMA5A RPLP1 COL5A1 RPS6 IFITM1 ARPC2 ZC3HAV1 CUX1 IFIT3 SQSTM1 HNRNPA2B1 MAP1B ITGA3 RPL23 SERPINB6 MX2
DGKG TUBB4B RPS27A LRRFIP1 ANXA2 IFIT2 SEC61G EIF1 ENO1 SPDL1 HIVEP3 RPL34 YWHAB NUCKS1 HS3ST3A1 RPL31 SH3KBP1 VDAC1 VCL KRT81 FSTL1 ALCAM MYL12A CD59 PEA15

Set: Betamethasone dipropionate_A-172
Betamethasone dipropionate perturbation in A-172 cell line (Tahoe Therapeutics)
